# CRCGN014_HEPG2_3H:P14

Organism: Homo sapiens
Source: Harmonizome dataset Carcinogenome Chemical Perturbation Carcinogenicity Signatures
Set type: small molecule perturbation
Association: gene-small molecule perturbation associations by differential expression of gene following small molecule perturbation
Measurement: gene expression by L1000 assay

(e)-3h-indol-3-ylidenemethanol 21.2 um perturbation at 3 h in HEPG2 (Carcinogenome)

Increased expression (29):
- STIMATE (STIM activating enhancer)
- SKIC8 (SKI8 subunit of superkiller complex)
- RELB (RELB proto-oncogene, NF-kB subunit)
- DYNLT3 (dynein light chain Tctex-type 3)
- UBR7 (ubiquitin protein ligase E3 component n-recognin 7)
- PRKCH (protein kinase C eta)
- GPER1 (G protein-coupled estrogen receptor 1)
- MLLT11 (MLLT11 transcription factor 7 cofactor)
- KCNK1 (potassium two pore domain channel subfamily K member 1)
- PSMB8 (proteasome 20S subunit beta 8)
- PNKP (polynucleotide kinase 3'-phosphatase)
- RFNG (RFNG O-fucosylpeptide 3-beta-N-acetylglucosaminyltransferase)
- DDX10 (DEAD-box helicase 10)
- AMDHD2 (amidohydrolase domain containing 2)
- ATP11B (ATPase phospholipid transporting 11B (putative))
- ANO1 (anoctamin 1)
- DCUN1D4 (defective in cullin neddylation 1 domain containing 4)
- SFTPB (surfactant protein B)
- OPA3 (outer mitochondrial membrane lipid metabolism regulator OPA3)
- LOC122526780 (uncharacterized LOC122526780)
- PIGH (phosphatidylinositol glycan anchor biosynthesis class H)
- MEGF8 (multiple EGF like domains 8)
- SORBS1 (sorbin and SH3 domain containing 1)
- KIF14 (kinesin family member 14)
- DHRS4 (dehydrogenase/reductase 4)
- IREB2 (iron responsive element binding protein 2)
- CBR3 (carbonyl reductase 3)
- EYA4 (EYA transcriptional coactivator and phosphatase 4)
- SYNGAP1 (synaptic Ras GTPase activating protein 1)

Decreased expression (21):
GNAS, MAPK13, CDC20, ST6GALNAC2, GOLT1B, TLR4, CNDP2, SLC7A5, TSPAN4, TUBB6, LDHD, CCDC86, BPHL, PYCR1, KRT8, KRT18, NGRN, IARS2, KRT19, TXNDC9, SNX10
